CPC004 VCAP 24H-ch 55-10.0
Homo sapiens, Enrichr library LINCS L1000 Chem Pert

Set type: genes differentially expressed after treatment with a drug or compound
Resource: https://clue.io/

Up-regulated or higher (49):
- AMZ2 (archaelysin family metallopeptidase 2)
- CEP68 (centrosomal protein 68)
- AKT1 (AKT serine/threonine kinase 1)
- HSP90B1 (heat shock protein 90 beta family member 1)
- CHN2 (chimerin 2)
- BMP3 (bone morphogenetic protein 3)
- ABCA1 (ATP binding cassette subfamily A member 1)
- KCND3 (potassium voltage-gated channel subfamily D member 3)
- MBNL2 (muscleblind like splicing regulator 2)
- ALDOB (aldolase, fructose-bisphosphate B)
- ENSA (endosulfine alpha)
- CAPRIN1 (cell cycle associated protein 1)
- ERLIN1 (ER lipid raft associated 1)
- AASS (aminoadipate-semialdehyde synthase)
- LOXL1 (lysyl oxidase like 1)
- DICER1 (dicer 1, ribonuclease III)
- NQO2 (N-ribosyldihydronicotinamide:quinone dehydrogenase 2)
- METTL4 (methyltransferase 4, N6-adenosine)
- ESR1 (estrogen receptor 1)
- DTL (denticleless E3 ubiquitin protein ligase adapter)
- NPRL2 (NPR2 like, GATOR1 complex subunit)
- DDR2 (discoidin domain receptor tyrosine kinase 2)
- CANT1 (calcium activated nucleotidase 1)
- IQGAP1 (IQ motif containing GTPase activating protein 1)
- ADD3 (adducin 3)
- CEP97 (centrosomal protein 97)
- TMEM97 (transmembrane protein 97)
- PAGR1 (PAXIP1 associated glutamate rich protein 1)
- POLD4 (DNA polymerase delta 4, accessory subunit)
- TMEM258 (transmembrane protein 258)
- ASF1A (anti-silencing function 1A histone chaperone)
- STK10 (serine/threonine kinase 10)
- MIA2 (MIA SH3 domain ER export factor 2)
- ABAT (4-aminobutyrate aminotransferase)
- SLC38A6 (solute carrier family 38 member 6)
- SYNGR3 (synaptogyrin 3)
- CLU (clusterin)
- IGHM (immunoglobulin heavy constant mu)
- CDKN2D (cyclin dependent kinase inhibitor 2D)
- RITA1 (RBPJ interacting and tubulin associated 1)
- CDHR1 (cadherin related family member 1)
- B3GALT1 (beta-1,3-galactosyltransferase 1)
- NOC2L (NOC2 like nucleolar associated transcriptional repressor)
- NRF1 (nuclear respiratory factor 1)
- APIP (APAF1 interacting protein)
- TMCC1 (transmembrane and coiled-coil domain family 1)
- PTK2B (protein tyrosine kinase 2 beta)
- DOK5 (docking protein 5)
- CRY2 (cryptochrome circadian regulator 2)

Down-regulated or lower (13):
- ABHD2 (abhydrolase domain containing 2, acylglycerol lipase)
- CCDC40 (coiled-coil domain 40 molecular ruler complex subunit)
- CCDC33 (coiled-coil domain containing 33)
- FERMT2 (FERM domain containing kindlin 2)
- ATP2A3 (ATPase sarcoplasmic/endoplasmic reticulum Ca2+ transporting 3)
- EED (embryonic ectoderm development)
- P4HA2 (prolyl 4-hydroxylase subunit alpha 2)
- ARHGAP35 (Rho GTPase activating protein 35)
- SPTAN1 (spectrin alpha, non-erythrocytic 1)
- GRIN1 (glutamate ionotropic receptor NMDA type subunit 1)
- NALF2 (NALCN channel auxiliary factor 2)
- APOOL (apolipoprotein O like)
- LEPR (leptin receptor)
